# MTDH KD human GSE26134 sample 2686

Organism: Homo sapiens
Source: Enrichr library Gene Perturbations from GEO
Set type: genes differentially expressed after knockdown, knockout, mutation or overexpression of the named gene
Resource: http://www.ncbi.nlm.nih.gov/geo/

Up-regulated or higher (230):
ACVR2A, ADCY10P1, ADGRB3, ADGRL2, AKAP12, ALDH1A1, ALPK2, AMY2B, AMZ2P1, ANKRD10, ANKRD36, ANKRD36B, ANKRD36C, ANTXR1, ARHGAP12, ATP7A, B3GALT1, BCL2L11, BCL2L2, BKGD, BTN3A2, C6orf62, CAPRIN2, CBLB, CCDC91,
CCN2, CDH6, CDKL5, CLK4, CNIH3, CPEB2, CRLF3, CXCL12, CYP1B1, DAXX, DCAF16, DCBLD2, DNAPTP3, DPYD, DUSP10, ELOVL2, ELOVL2-AS1, EMILIN2, EPC1, EPC2, EPHA4, EXOC2, F2R, FAM50A, FBXO32,
FGFR1, FN1, GABARAPL1, GABRA3, GASK1B, GEM, GJA1, GPNMB, GUSBP11, GUSBP2, GUSBP3, HERC5, HHIP, HMBOX1, HMCN1, HSPA1L, HTN3, ID2, IFI44, IFI44L, IFT80, IGF1R, IGFBP3, IGFN1, ILF3-DT,
ILRUN, INHBA, ITGB1, ITGB6, JAG1, JARID2, JPX, JUN, KAAG1, KCNH1, KCNJ15, KCNJ16, KCTD20, KIF13A, KIF6, KIT, KLHL24, KMT2E, LINC00216, LINC00472, LINC02076, LOC100127886, LOC100129884, LOC100130713, LOC100130876,
LOC100131581, LOC100132099, LOC100288884, LOC389765, LOC653080, LRATD2, LRRC37BP1, LYST, MALT1, MAP3K1, MARCHF3, MBD5, MERTK, MSH5, NAT16, NCK2, NEDD9, NELL2, NFKBIZ, NREP, OFCC1, OR4F13P, OR4F17, OR4F29, OR7E13P,
PAX8-AS1, PBX2, PDE1C, PER3, PHF1, PLPP4, POLR1HASP, POTEE, POTEG, PPARGC1A, PREX2, PRICKLE2, PRKCB, PSORS1C3, PTPN12, PTPRM, QTMAN, RAB13, RANBP9, RBMS3, RELN, REV1, RGS5, RNF182, RNU4-2,
S100A3, S100A6, SAMD9, SERPINE2, SGPL1, SLC39A7, SLC39A8, SLCO1B3, SMARCA1, SMG1P2, SMG1P3, SMG1P5, SMG1P7, SNAPC1, SNORA1, SNORD117, SNORD13P2, SNORD52, SNORD73A, SNRNP48, SP110, STAG3L2, STK3, SYCP2, TAB2,
TAF11, TAS2R14, TCIM, TDP2, TFAP2A, TFEC, THBS1, TIGD7, TIMP2, TLE4, TLR4, TMEM65, TNFSF10, TRIM2, TRIM52, TRPM7, TRPS1, UGT2B10, UGT2B7, VAV3, VCAM1, WDR26, WEE1, ZBED11, ZEB1,
ZFAND3, ZKSCAN8, ZNF107, ZNF136, ZNF184, ZNF248, ZNF25, ZNF320, ZNF321P, ZNF322, ZNF347, ZNF354A, ZNF415, ZNF433, ZNF595, ZNF611, ZNF624, ZNF644, ZNF654, ZNF667-AS1, ZNF702P, ZNF713, ZNF737, ZNF738, ZNF808,
ZNF83, ZNF841, ZSCAN12, ZSCAN16, ZSCAN31

Down-regulated or lower (370):
POPDC3, CRISPLD1, BCL2L15, FLVCR2, H2BC21, NUP37, FGD6, SGMS1, C5, SLX1A, KIN, PRKAG1, AAAS, PAN2, KITLG, SH3BGRL2, MPZL3, SCGB2A1, C17orf75, PRIM1, PAK1, PSMD9, FAM216A, USP15, ABI1,
ABCA12, GALNT5, MPP7, ADGRG6, UGDH, ELL2, GARIN2, PCOLCE2, KRT18, TMEM106C, SGK3, ATP5F1C, CSRP1, GAL, RPP38, H2AC21, LY75-CD302, OR4C6, TOX3, DRAM1, MARVELD2, KCTD6, ACACA, TULP3, H2AC20,
DAPK1, JPH1, CD9, FOXRED2, GLYATL1, SBSPON, METTL25, P2RX4, ADD3, TENT4B, GOT1, FOLR1, NRCAM, FLG, H3C8, ALDH2, MID1IP1, VPS33A, GCH1, MMP7, DNAAF11, GTPBP4, DDX39A, LINC02901, ELOVL6,
CELA3B, CDC123, PRTFDC1, LAMA3, FABP6, CLIP4, CDS1, PPTC7, PLBD1, SORL1, PDZK1IP1, GIMAP2, ACSL1, CALB1, STAT6, KICS2, DNAJC14, DHRS3, LIMA1, PIP4K2A, RBM17, SLC41A2, SLC15A1, LINC01555, CADPS2,
CPVL, LINC02870, ASS1, AGR2, IGFBP5, PPT1, SERPINA1, INS-IGF2, HSPA14, AREG, SPRYD4, LOC285847, ITGA6, DPYSL3, TRPM8, TPCN1, SNCG, FRMD4A, LIN7A, XKR9, CA12, OXGR1, ARL5B, FAS, IFIH1,
RCAN3, FGD4, C12orf56, ACE2, MTUS1, ANKRD26, HCAR1, ANXA3, SEPHS1, ZNF165, LMO7, TSPAN15, MYADM, TGM2, ALDH1L2, MBOAT1, MTARC2, FSTL5, MCM5, ATL1, IRAK3, IFT46, TASOR2, GPRC5A, SACK1B,
LTA4H, H2AC18, THUMPD3-AS1, ADD2, CDKL2, NUPR1, MTARC1, TRIM55, APOC1, COMMD3, PGM1, GJB2, PKNOX1, STAT1, INA, IL1RAPL1, NMT2, CPM, OCLN, FKBP4, PKIB, TESC, TM4SF18, BLVRA, GRK3,
ZMYND11, HSD17B6, STAM, RBFOX2, LGALS2, PDSS1, SP3P, APOL6, KIAA1217, RSU1, HK2, HAS2, TMX4, HS3ST3B1, DKK1, GOLGA2P6, PRICKLE1, ACSL3, GDI2, PIPOX, NUDT5, ARHGAP21, RAD9B, FAM107B, ABCA1,
LARP4B, ITGA2, POLR3B, RXYLT1, GAFA3, SULT1A1, TMT1A, ALX1, DAZAP2, LINC01559, CACNA2D1, ESYT1, TSPAN1, CTSL, METTL1, NEK7, NIPAL3, TENM2, LAMA4, LOC388022, PHYH, MIA2, PATZ1, HMGXB4, DMC1,
DCP1B, TXN2, GNGT2, RIMS2, YME1L1, C1QL3, OPTN, ADGRF1, KRT8, MAJIN, TXNIP, FOXM1, UBE2NL, SGPP2, CCL2, NSUN6, EXPH5, RBP1, FADS2, PUS7L, ERVMER34-1, TNFRSF9, B4GALT6, APOL1, ADIPOR2,
PDIA5, ATP2B1, H2BC14, COQ5, HNF4G, PITRM1, TFDP2, MIR622, TBC1D30, DHCR7, ERC1, SLC2A3, PLXDC2, SVIL, FBXO27, SMARCA2, RASSF9, H1-3, MCM10, BIRC3, MTDH, FLJ44896, PLEKHH2, LGALS1, TST,
PLAGL1, TAF3, MME, PNP, UGT1A10, H4C4, MAN2A1, LAMC2, SFN, ACMSD, AGMO, KRT15, TMT1B, TRPC6, CYP4F11, EPCAM, GRAMD2B, BABAM2-AS1, PFKP, CD55, SPON1, RAB18, IDH1, SLFN5, BACE2,
GPD2, MMAB, ANAPC5, DOCK11, NOL12, CALD1, ASB8, MASTL, COQ10A, PRKAB1, PDZK1, CEACAM6, IDI1, UPK1B, LPCAT3, RERG, TANC1, HIBADH, LRRIQ1, SLC27A2, TSPAN8, LYAR, DHCR24, ENDOD1, SLPI,
CALML4, LRRK2, ATF1, LYN, UPF2, MAL2, SCNN1A, SLAIN1, TC2N, SLC9A2, CCDC68, EIF3D, CTAGE8, FAABTP, SUV39H2, ITIH2, CLGN, DHRS7, MAP1B, UNC13A, THNSL1, MYO5C, MINDY3, DPY30, ARL4D,
S100A1, ORMDL2, UCHL1, DEPTOR, DNAJC1, ACBD5, PLA2G7, GNE, LGALSL, GUCA1C, PRPF18, TMEM156, H2BC10, SMIM14, MGST1, UGT2B4, GINS3, TIMELESS, OSBPL6, IL1R2

Study: GSE26134
